parthenolide-1736
Homo sapiens, Harmonizome dataset CMAP Signatures of Differentially Expressed Genes for Small Molecules

Set type: small molecule perturbation
Association: gene-small molecule associations by differential expression of gene following small molecule perturbation
Measurement: gene expression by microarray

Increased expression (100):
- AAMDC (adipogenesis associated Mth938 domain containing)
- ADAM10 (ADAM metallopeptidase domain 10)
- AHSA1 (activator of HSP90 ATPase activity 1)
- ARK2N (arkadia (RNF111) N-terminal like PKA signaling regulator 2N)
- AVL9 (AVL9 cell migration associated)
- BAG3 (BAG cochaperone 3)
- BANP (BTG3 associated nuclear protein)
- BCL6 (BCL6 transcription repressor)
- BUD31 (BUD31 spliceosome associated protein)
- CANT1 (calcium activated nucleotidase 1)
- CFLAR (CASP8 and FADD like apoptosis regulator)
- CLCN3 (Cl-/H+ antiporter 3)
- CRYZ (crystallin zeta)
- DDAH2 (DDAH family member 2, ADMA-independent)
- DDIT3 (DNA damage inducible transcript 3)
- DHRS7B (dehydrogenase/reductase 7B)
- DHRS9 (dehydrogenase/reductase 9)
- DNAJA1 (DnaJ heat shock protein family (Hsp40) member A1)
- DNAJB1 (DnaJ heat shock protein family (Hsp40) member B1)
- DNAJB4 (DnaJ heat shock protein family (Hsp40) member B4)
- DNAJB9 (DnaJ heat shock protein family (Hsp40) member B9)
- DNAJC3 (DnaJ heat shock protein family (Hsp40) member C3)
- EIF5 (eukaryotic translation initiation factor 5)
- FAM53C (family with sequence similarity 53 member C)
- GABARAPL1 (GABA type A receptor associated protein like 1)
- GABPB1 (GA binding protein transcription factor subunit beta 1)
- GCLM (glutamate-cysteine ligase modifier subunit)
- GGA2 (golgi associated, gamma adaptin ear containing, ARF binding protein 2)
- GGPS1 (geranylgeranyl diphosphate synthase 1)
- GNPDA1 (glucosamine-6-phosphate deaminase 1)
- GOLGA2 (golgin A2)
- HEXIM1 (HEXIM P-TEFb complex subunit 1)
- HMOX1 (heme oxygenase 1)
- HRH1 (histamine receptor H1)
- HSP90AA1 (heat shock protein 90 alpha family class A member 1)
- HSPA14 (heat shock protein family A (Hsp70) member 14)
- HSPA5 (heat shock protein family A (Hsp70) member 5)
- HSPA8 (heat shock protein family A (Hsp70) member 8)
- HSPE1 (heat shock protein family E (Hsp10) member 1)
- HSPH1 (heat shock protein family H (Hsp110) member 1)
- IDH1 (isocitrate dehydrogenase (NADP(+)) 1)
- IER5 (immediate early response 5)
- IFIT2 (interferon induced protein with tetratricopeptide repeats 2)
- INVS (inversin)
- JMJD6 (jumonji domain containing 6, arginine demethylase and lysine hydroxylase)
- KCNN2 (potassium calcium-activated channel subfamily N member 2)
- KCTD7 (potassium channel tetramerization domain containing 7)
- KIAA0232 (KIAA0232)
- KLF6 (KLF transcription factor 6)
- KRT10 (keratin 10)
- LAMTOR3 (late endosomal/lysosomal adaptor, MAPK and MTOR activator 3)
- LOC100129361
- LSM1 (LSM1 homolog, mRNA degradation associated)
- MANF (mesencephalic astrocyte derived neurotrophic factor)
- MAP1LC3B (microtubule associated protein 1 light chain 3 beta)
- MAPKBP1 (mitogen-activated protein kinase binding protein 1)
- MICOS10P1 (MICOS10 pseudogene 1)
- MIR22HG (MIR22 host gene)
- MRPL18 (mitochondrial ribosomal protein L18)
- MTF1 (metal regulatory transcription factor 1)
- MTHFD2L (methylenetetrahydrofolate dehydrogenase (NADP+ dependent) 2 like)
- MUM1
- MVK (mevalonate kinase)
- NGRN (neugrin, neurite outgrowth associated)
- NQO1 (NAD(P)H quinone dehydrogenase 1)
- NUDC (nuclear distribution C, dynein complex regulator)
- NUDT2 (nudix hydrolase 2)
- PAPOLA (poly(A) polymerase alpha)
- PGD (phosphogluconate dehydrogenase)
- PIR (pirin)
- PKNOX1 (PBX/knotted 1 homeobox 1)
- PPP1R15A (protein phosphatase 1 regulatory subunit 15A)
- PRNP (prion protein (Kanno blood group))
- PSMC4 (proteasome 26S subunit, ATPase 4)
- PUS7L (pseudouridine synthase 7 like)
- RIT1 (Ras like without CAAX 1)
- RWDD2A (RWD domain containing 2A)
- SERPINB8 (serpin family B member 8)
- SIDT2 (SID1 transmembrane family member 2)
- SLC15A2 (solute carrier family 15 member 2)
- SLC30A1 (solute carrier family 30 member 1)
- SLC31A1 (solute carrier family 31 member 1)
- SLC33A1 (solute carrier family 33 member 1)
- SLC7A11 (solute carrier family 7 member 11)
- SNX11 (sorting nexin 11)
- SPR (sepiapterin reductase)
- ST13 (ST13 Hsp70 interacting protein)
- STIP1 (stress induced phosphoprotein 1)
- STK17A (serine/threonine kinase 17a)
- SYT11 (synaptotagmin 11)
- TAF9 (TATA-box binding protein associated factor 9)
- TGIF1 (TGFB induced factor homeobox 1)
- TMEM161A (transmembrane protein 161A)
- TNFAIP6 (TNF alpha induced protein 6)
- TRIB3 (tribbles pseudokinase 3)
- TXNRD1 (thioredoxin reductase 1)
- UNKL (unk like zinc finger)
- USP34 (ubiquitin specific peptidase 34)
- XRCC4 (X-ray repair cross complementing 4)
- ZMYM2 (zinc finger MYM-type containing 2)

Decreased expression (99):
AGL, AHR, APEX1, ARHGAP45, BCOR, BYSL, CALHM2, CCL2, CCL4, CCND3, CCNE2, CD14, CEBPE, CERK, CHST12, CIRBP, CISH, DDB2, DDHD2, DPY19L4, E2F8, EGR3, FAM111A, FLI1, GFI1,
GOLPH3L, H1-10, HEATR3, HELLS, HILPDA, IER3, IL10RA, IRF8, IVNS1ABP, KIF20B, KIF21B, LTB, LYL1, MAGEF1, MLLT11, MSL1, MYC, MYLIP, MYO1F, NDRG1, NFKBIE, NHLRC2, NT5DC2, ODC1, ORC1,
PARG, PBK, PLEKHA2, PNOC, PPRC1, PRDM13, PRKCD, PTPN4, PTPN6, PUDP, RAB20, RCL1, REPIN1, RFC3, RGCC, RGS13, RGS16, RGS2, RNASE6, RPS6KA1, RRM2, RRS1, SGK1, SLC20A1, SLC7A7,
SPP1, SYNE3, TFRC, TJP2, TLR2, TMEM168, TMEM243, TNF, TNS3, TOE1, TRAC, TRIM22, TRIM8, TST, URB2, USP16, VPS37A, VSIG4, WWC3, XAF1, XYLT1, YEATS2, ZMIZ1, ZSCAN9
